# CPC017 A549 6H-cinobufagin-10.0

Organism: Homo sapiens
Source: Enrichr library LINCS L1000 Chem Pert
Set type: genes differentially expressed after treatment with a drug or compound
Resource: https://clue.io/

Up-regulated or higher (132):
- ACO2 (aconitase 2)
- ADAMTS7 (ADAM metallopeptidase with thrombospondin type 1 motif 7)
- AKR1A1 (aldo-keto reductase family 1 member A1)
- AKR1B1 (aldo-keto reductase family 1 member B)
- ALDH18A1 (aldehyde dehydrogenase 18 family member A1)
- ALX3 (ALX homeobox 3)
- AMDHD2 (amidohydrolase domain containing 2)
- ANKRD10 (ankyrin repeat domain 10)
- AP2S1 (adaptor related protein complex 2 subunit sigma 1)
- APMAP (adipocyte plasma membrane associated protein)
- APOO (apolipoprotein O)
- AQP1 (aquaporin 1 (Colton blood group))
- ARHGAP28 (Rho GTPase activating protein 28)
- ARHGAP33 (Rho GTPase activating protein 33)
- ARHGAP35 (Rho GTPase activating protein 35)
- ARID5B (AT-rich interaction domain 5B)
- ARL6IP1 (ARL6 interacting reticulophagy regulator 1)
- ASAP2 (ArfGAP with SH3 domain, ankyrin repeat and PH domain 2)
- ASPA (aspartoacylase)
- ATP11A (ATPase phospholipid transporting 11A)
- ATP1A1 (ATPase Na+/K+ transporting subunit alpha 1)
- ATP2B1 (ATPase plasma membrane Ca2+ transporting 1)
- ATP5F1D (ATP synthase F1 subunit delta)
- ATXN2L (ataxin 2 like)
- BAP1 (BRCA1 associated deubiquitinase 1)
- BCAR3 (BCAR3 adaptor protein, NSP family member)
- BCLAF1 (BCL2 associated transcription factor 1)
- BCR (BCR activator of RhoGEF and GTPase)
- C1orf54 (chromosome 1 open reading frame 54)
- C1QA (complement C1q A chain)
- CA14 (carbonic anhydrase 14)
- CA4 (carbonic anhydrase 4)
- CACNG4 (calcium voltage-gated channel auxiliary subunit gamma 4)
- CACNG5 (calcium voltage-gated channel auxiliary subunit gamma 5)
- CALU (calumenin)
- CAPN10 (calpain 10)
- CARMIL1 (capping protein regulator and myosin 1 linker 1)
- CCDC59 (coiled-coil domain containing 59)
- CCDC81 (coiled-coil domain containing 81)
- CCKBR (cholecystokinin B receptor)
- CCNC (cyclin C)
- CCND2 (cyclin D2)
- CCR9 (C-C motif chemokine receptor 9)
- CD163 (CD163 molecule)
- CDC14B (cell division cycle 14B)
- CEACAM1 (CEA cell adhesion molecule 1)
- CEP72 (centrosomal protein 72)
- CEP76 (centrosomal protein 76)
- CHD7 (chromodomain helicase DNA binding protein 7)
- CHD8 (chromodomain helicase DNA binding protein 8)
- CHI3L1 (chitinase 3 like 1)
- CHML (CHM like Rab escort protein)
- CHMP1B (charged multivesicular body protein 1B)
- CLDN7 (claudin 7)
- COL1A1 (collagen type I alpha 1 chain)
- CTBP1 (C-terminal binding protein 1)
- DDX28 (DEAD-box helicase 28)
- DTNA (dystrobrevin alpha)
- ECH1 (enoyl-CoA hydratase 1)
- EDEM3 (ER degradation enhancing alpha-mannosidase like protein 3)
- EI24 (EI24 autophagy associated transmembrane protein)
- EIF1B (eukaryotic translation initiation factor 1B)
- EMC7 (ER membrane protein complex subunit 7)
- EN1 (engrailed homeobox 1)
- FAM149B1 (family with sequence similarity 149 member B1)
- FBXW10B (F-box and WD repeat domain containing 10B)
- FMO2 (flavin containing dimethylaniline monoxygenase 2)
- FOXF1 (forkhead box F1)
- FRY (FRY microtubule binding protein)
- G3BP1 (G3BP stress granule assembly factor 1)
- GK2 (glycerol kinase 2)
- GM2A (ganglioside GM2 activator)
- GP2 (glycoprotein 2)
- GPR107 (G protein-coupled receptor 107)
- GPR137 (G protein-coupled receptor 137)
- HAVCR1 (hepatitis A virus cellular receptor 1)
- HAX1 (HCLS1 associated protein X-1)
- HBB (hemoglobin subunit beta)
- HCG4B (HLA complex group 4B)
- HDAC6 (histone deacetylase 6)
- HGD (homogentisate 1,2-dioxygenase)
- HLA-DRA (major histocompatibility complex, class II, DR alpha)
- HNF4G (hepatocyte nuclear factor 4 gamma)
- HNRNPA3 (heterogeneous nuclear ribonucleoprotein A3)
- HNRNPAB (heterogeneous nuclear ribonucleoprotein A/B)
- HOMER2 (homer scaffold protein 2)
- IKBKE (inhibitor of nuclear factor kappa B kinase subunit epsilon)
- IPO9 (importin 9)
- ITGA2B (integrin subunit alpha 2b)
- JPT2 (Jupiter microtubule associated homolog 2)
- JUN (Jun proto-oncogene, AP-1 transcription factor subunit)
- KIF2C (kinesin family member 2C)
- KNL1 (kinetochore scaffold 1)
- L1TD1 (LINE1 type transposase domain containing 1)
- LAP3 (leucine aminopeptidase 3)
- LST1 (leukocyte specific transcript 1)
- MTCL1 (microtubule crosslinking factor 1)
- MYOZ2 (myozenin 2)
- NABP1 (nucleic acid binding protein 1)
- NOS3 (nitric oxide synthase 3)
- NOTCH1 (notch receptor 1)
- NOX4 (NADPH oxidase 4)
- NPC1 (NPC intracellular cholesterol transporter 1)
- NUSAP1 (nucleolar and spindle associated protein 1)
- PAGR1 (PAXIP1 associated glutamate rich protein 1)
- PARP2 (poly(ADP-ribose) polymerase 2)
- PHKB (phosphorylase kinase regulatory subunit beta)
- POLR1C (RNA polymerase I and III subunit C)
- PPP1CA (protein phosphatase 1 catalytic subunit alpha)
- PRKAG2 (protein kinase AMP-activated non-catalytic subunit gamma 2)
- PRNP (prion protein (Kanno blood group))
- PWP1 (PWP1 homolog, endonuclein)
- REG1CP (regenerating family member 1 gamma, pseudogene)
- RNF19B (ring finger protein 19B)
- SH3BP5 (SH3 domain binding protein 5)
- SLC5A6 (solute carrier family 5 member 6)
- SMYD3 (SET and MYND domain containing 3)
- SYK (spleen associated tyrosine kinase)
- TAF1A (TATA-box binding protein associated factor, RNA polymerase I subunit A)
- TAF4 (TATA-box binding protein associated factor 4)
- TAFAZZIN (tafazzin, phospholipid-lysophospholipid transacylase)
- TBC1D1 (TBC1 domain family member 1)
- TBC1D9B (TBC1 domain family member 9B)
- TGFB2 (transforming growth factor beta 2)
- TMEM230 (transmembrane protein 230)
- UBQLN2 (ubiquilin 2)
- UTP14A (UTP14A small subunit processome component)
- WASHC3 (WASH complex subunit 3)
- WFDC8 (WAP four-disulfide core domain 8)
- XBP1 (X-box binding protein 1)
- XK (X-linked Kx blood group antigen, Kell and VPS13A binding protein)
- XPNPEP1 (X-prolyl aminopeptidase 1)

Down-regulated or lower (71):
CENPC, SESN1, STAT5B, PIK3R4, JHY, HSPH1, EPS8L1, DICER1, BSPRY, GFPT1, GPD2, BIRC3, PTK2B, TAF7L, CORO1A, HFE, COX8A, FAM163A, RAB11FIP2, AGGF1, CDK6, AGPAT1, DCAF7, DST, CHST3,
FSHB, KDSR, CRYGC, ARTN, TMEM258, FAM135A, PPP1R15A, XPNPEP3, GNRHR, FAM174B, CRTC3, DHRS2, MELK, LHX1, TACC2, SPINK2, FOXO4, ASMT, RSU1, EML3, CPD, AKAP13, HLTF, HLA-DRA, PPP1R16B,
CCN2, CRY2, ZNF586, DPY19L2P2, CASP10, FN1, KNOP1, DENND3, TRIB3, B4GALT7, ACAA1, DNPH1, BTF3P11, CSF2RA, CCN1, PAK6, DOCK6, TIMCC, IGHM, NOSIP, BNIP3L
